CPC005 MCF7 24H-geldanamycin-10.0
Homo sapiens, Enrichr library LINCS L1000 Chem Pert

Set type: genes differentially expressed after treatment with a drug or compound
Resource: https://clue.io/

Up-regulated or higher (94):
- SERPINB13 (serpin family B member 13)
- RFX1 (regulatory factor X1)
- ERC2 (ELKS/RAB6-interacting/CAST family member 2)
- SPINK2 (serine peptidase inhibitor Kazal type 2)
- INTS9 (integrator complex subunit 9)
- AP3S2 (adaptor related protein complex 3 subunit sigma 2)
- RPL18 (ribosomal protein L18)
- RFPL2 (ret finger protein like 2)
- LMF2 (lipase maturation factor 2)
- CCNA2 (cyclin A2)
- POLR2I (RNA polymerase II subunit I)
- ACHE (acetylcholinesterase (Yt blood group))
- PODXL (podocalyxin like)
- CHD5 (chromodomain helicase DNA binding protein 5)
- AQP8 (aquaporin 8)
- CGREF1 (cell growth regulator with EF-hand domain 1)
- DYNC1LI2 (dynein cytoplasmic 1 light intermediate chain 2)
- NREP (neuronal regeneration related protein)
- IGHM (immunoglobulin heavy constant mu)
- JMJD7 (jumonji domain containing 7)
- PLXNA1 (plexin A1)
- ASPHD1 (aspartate beta-hydroxylase domain containing 1)
- SNX6 (sorting nexin 6)
- FERMT2 (FERM domain containing kindlin 2)
- SSTR3 (somatostatin receptor 3)
- SRC (SRC proto-oncogene, non-receptor tyrosine kinase)
- PLS1 (plastin 1)
- CHML (CHM like Rab escort protein)
- SLC30A10 (solute carrier family 30 member 10)
- SOD2 (superoxide dismutase 2)
- CDC14B (cell division cycle 14B)
- AKR7A2 (aldo-keto reductase family 7 member A2)
- PTPRC (protein tyrosine phosphatase receptor type C)
- SPPL2B (signal peptide peptidase like 2B)
- DICER1 (dicer 1, ribonuclease III)
- MYLK (myosin light chain kinase)
- CYP2A7P1 (cytochrome P450 family 2 subfamily A member 7 pseudogene 1)
- PRG4 (proteoglycan 4)
- RIMS2 (regulating synaptic membrane exocytosis 2)
- CLU (clusterin)
- PSMA7 (proteasome 20S subunit alpha 7)
- ZNF586 (zinc finger protein 586)
- SLC38A7 (solute carrier family 38 member 7)
- BLOC1S1 (biogenesis of lysosomal organelles complex 1 subunit 1)
- FBXO24 (F-box protein 24)
- CEP68 (centrosomal protein 68)
- AURKA (aurora kinase A)
- CLEC4A (C-type lectin domain family 4 member A)
- ENSA (endosulfine alpha)
- HSP90B1 (heat shock protein 90 beta family member 1)
- CCNC (cyclin C)
- RREB1 (ras responsive element binding protein 1)
- CACNA1D (calcium voltage-gated channel subunit alpha1 D)
- DTL (denticleless E3 ubiquitin protein ligase adapter)
- HCG4B (HLA complex group 4B)
- ARPP19 (cAMP regulated phosphoprotein 19)
- PKP3 (plakophilin 3)
- PRX (periaxin)
- ESR1 (estrogen receptor 1)
- BLNK (B cell linker)
- ABCC6 (ATP binding cassette subfamily C member 6)
- SIKE1 (suppressor of IKBKE 1)
- CNDP2 (carnosine dipeptidase 2)
- PUS7L (pseudouridine synthase 7 like)
- ELK1 (ETS transcription factor ELK1)
- ALDH3B1 (aldehyde dehydrogenase 3 family member B1)
- LOXL1 (lysyl oxidase like 1)
- IQGAP1 (IQ motif containing GTPase activating protein 1)
- SLC38A6 (solute carrier family 38 member 6)
- CDKN2D (cyclin dependent kinase inhibitor 2D)
- HHLA1 (HHLA1 neighbor of OC90)
- TRIM13 (tripartite motif containing 13)
- AMOT (angiomotin)
- MSX1 (msh homeobox 1)
- ADH5 (alcohol dehydrogenase 5 (class III), chi polypeptide)
- NCR1 (natural cytotoxicity triggering receptor 1)
- MIA2 (MIA SH3 domain ER export factor 2)
- IDH2 (isocitrate dehydrogenase (NADP(+)) 2)
- DENR (density regulated re-initiation and release factor)
- CXCL10 (C-X-C motif chemokine ligand 10)
- NQO2 (N-ribosyldihydronicotinamide:quinone dehydrogenase 2)
- PLXNB1 (plexin B1)
- SRPK3 (SRSF protein kinase 3)
- COPZ2 (coat protein complex I subunit zeta 2)
- LDLRAP1 (low density lipoprotein receptor adaptor protein 1)
- CFH (complement factor H)
- ACAN (aggrecan)
- IDUA (alpha-L-iduronidase)
- SLC29A1 (solute carrier family 29 member 1 (Augustine blood group))
- RNASEH2A (ribonuclease H2 subunit A)
- MRM1 (mitochondrial rRNA methyltransferase 1)
- PLCB3 (phospholipase C beta 3)
- SLC22A1 (solute carrier family 22 member 1)
- STIMATE (STIM activating enhancer)

Down-regulated or lower (54):
LPGAT1, GABRQ, ASTN1, HLA-DRA, AMH, ANO10, ADAM22, GART, HEBP1, ARL1, GIP, SMNDC1, MRPL19, ANKRA2, CDK7, DPP6, FTCD, GFRA3, NUP160, POP4, NALF2, HEMK1, CTTN, EXTL1, RPS6,
FAM149B1, ARF1, URI1, IKBKE, RRS1, GRAMD4, FER1L4, AMDHD2, C2CD5, CNOT4, HOXA10, H2AC6, CSH1, ITFG1, GRIA3, TRAM2, E2F3, GUCY1A2, NSD2, GPX7, DSCC1, BCLAF1, FOLH1, MAPK13, CEP85,
BCL6, PECR, NUP133, PAICS
